Set: DLD
Organism: Homo sapiens
Source: Harmonizome dataset LINCS L1000 CMAP CRISPR Knockout Consensus Signatures
Set type: gene perturbation
Association: gene-gene associations by differential expression of gene A following perturbation of gene B
Measurement: gene expression by L1000 assay
dihydrolipoamide dehydrogenase. This gene encodes a member of the class-I pyridine nucleotide-disulfide oxidoreductase family. The encoded protein has been identified as a moonlighting protein based on its ability to perform mechanistically distinct functions. In homodimeric form, the encoded protein functions as a dehydrogenase and is found in several multi-enzyme complexes that regulate energy metabolism. However, as a monomer, this protein can function as a protease. Mutations in this gene have been identified in patients with E3-deficient maple syrup urine disease and lipoamide dehydrogenase deficiency. Alternative splicing results in multiple transcript variants. [provided by RefSeq, Jan 2014] (NCBI Entrez Gene Database, 1738)
Link: https://ncbi.nlm.nih.gov/gene/1738

Increased expression (249):
RPS4Y1, SFTPB, SFTPA2, EIF1AY, KDM5D, SH3BP4, NKX2-1, DRAM1, SFTPC, DDX3Y, LGR5, GAPDH, SCGB1A1, MMP12, RBPJ, SERPIND1, P4HA1, FMO3, AQP9, GALNT2, SFTPD, GNAS, TOX3, ASCL1, CYP2B6,
ZHX2, FCER1A, KANK1, TMSB15A, SMYD2, HMGB2, MAP7, STK26, HSD17B6, ODAM, SF3A2, ANOS1, KCNS3, IFITM3, CKS2, ENPP1, IFITM1, ELF5, SQLE, LMO3, C4BPA, SEC13, CPA3, LRIG1, PDGFC,
SPOCK1, ANG, RBPMS, IL6R, ACKR3, CXCL9, C2, SLC6A14, LECT2, ZNF589, TGFBI, DESI1, LAPTM4B, CNNM3, PCNA, CACNA2D2, TNFSF10, AHSG, CXADR, SLC16A1, KCNJ2, GATA2, CRLF1, HSPA5, ENO2,
FOXA2, TCF12, CPB2, ALOX15B, ITIH2, GSTT1, FXR1, DHRS1, RNF43, MKNK1, SLC34A2, SLC27A3, HSPA6, COL1A2, MNAT1, DHCR24, RAD21, TPSAB1, ESR1, ASPSCR1, ASGR1, IFITM2, RERE, HNRNPA3, AMACR,
TTC17, MLLT3, APOA1, USP9Y, SERPINC1, TRMT112, SCGB1D2, CXCL10, ABI1, COL9A2, SMAD7, APOA2, CELF2, APOC1, NEDD9, TLK2, SLC47A1, DACH1, MTARC1, GADD45G, EIF2AK2, DCLK1, ALCAM, HSD17B12, GTF3A,
ITIH3, CMAHP, CEP57, HSD17B4, GSAP, YME1L1, MAN2A1, CST1, CLTA, WFDC2, DAAM1, ZNF544, APOC2, VPS51, DPP4, SH3BGRL, HPR, F2, TUBB4B, MORF4L2, FZD5, LITAF, ASGR2, SLC27A5, PLOD2,
FBP1, RGS16, LAMP3, PIPOX, GNB1, ROBO1, PDHX, TFF3, EFNB2, SLCO4C1, DIO1, HSPB1, OXTR, RNPS1, QSOX1, HNRNPA2B1, LIMS1, CTSE, MBL2, RPL14, PGAP3, SMARCA2, ITIH1, LASP1, CCL20,
ETNPPL, PARK7, DAPK1, SERPINA7, HPCAL1, LMCD1, FRY, PSMA6, FAR2, GPNMB, CYB5A, DAD1, CYP27A1, CEACAM5, ANKRD28, SLC2A2, NONO, HLA-A, SLC27A2, RAP2A, F5, SHROOM2, TRIM2, ITSN2, AUTS2,
GALNT6, GLS, PABPC3, NCF4, PON3, FMO5, KDM3A, PROX1, ACSL5, PGC, CCDC28A, TIA1, CCT3, LIPC, TTTY15, KLHL24, RAB14, RAB38, LBH, ADI1, ABCB4, ZNF638, HNRNPU, TBC1D31, RORA,
CTSC, LDOC1, CLSTN2, ENPP2, BASP1, PTBP1, PPFIA1, CYP3A7, MARCHF8, PGRMC2, ATP8A1, ODC1, ARHGAP22, CREB5, GPC4, RPS8, OSBPL10, ALPL, EIF2D, QDPR, TENT5A, HMGB1, EIF3H, ENAH

Decreased expression (249):
DLD, PRKAR2B, CA2, FABP4, NAMPT, CXCL12, G0S2, CFD, LAMB1, EEF1A2, S100A9, LTF, XIC, S100P, AKR1B10, TFPI2, ID1, S100A7, AREG, SLPI, CSTA, DEFB1, BIRC3, ID3, TCN1,
MMD, C3, CD36, ZNF185, ADIPOQ, INAVA, KYNU, NELL1, PODXL, SPON1, CAV2, SRPX, LCN2, BCAP29, CX3CR1, DMXL2, TST, COG5, JCHAIN, ATP1A2, C7, IFRD1, PRAME, PSCA, PFKFB3,
LCP1, KRT19, FLNA, CXCL8, FABP5, NDUFA5, ANK2, IDH3A, PLAT, CAPZA2, PHLDA1, CRISPLD2, GPM6B, PEG3, COL14A1, NPY1R, AKAP12, ZFPM2, AKR1B1, SRPK2, PSMC2, CAV1, LSM8, MARCKS, MGLL,
RHOF, DUS4L, MCL1, THBS4, ADD3, DHRS2, KRT14, TNNT1, NPTX2, SLC4A4, IGFBP4, SFRP1, CRYAB, SDHD, CD93, PMPCB, GJA1, IGFBP6, TFF1, DUSP5, NRCAM, SERPINB2, PDZK1IP1, ARPC1A, PLP1,
THBS1, HILPDA, PPP1R16B, MDK, REG1A, SYNM, CIB1, AGR2, POLR2J, COX7A1, PTEN, DNAJB9, THBD, SCG5, FCGBP, UQCRC2, S100A8, CTSG, GSTK1, PLA2G2A, CLDN10, FAM13B, IRF8, MXRA5, TOB1,
PTGER4, SRGN, MATN2, BICC1, SCPEP1, GPX3, GATM, STK17A, PNMA8A, ACO2, ADIRF, EPHB4, PDE8A, MAFB, LY6D, OGN, MALL, PLIN1, EPHB6, CLU, ANXA10, PPARG, BEX4, DNAJC2, NTRK2,
EIF5A, SERPINB9, FGF1, GCNT3, NLRP2, TMEM168, CASP2, AP1S1, SPINK1, LHFPL6, ZNF277, PFKM, PDK4, CA12, ABCA8, RGS1, EGR2, C1S, ORC5, PITX3, UCHL1, MYOT, SAMSN1, MRPS33, ASNS,
PAPSS2, KIF2A, CRISP3, SLC26A2, GPR137B, TMEM255A, JPT1, ID4, VCAN, CNN3, KLK8, ARPC1B, TNFAIP2, NEFM, TRRAP, ADO, LDB2, S100B, MAGEA3, MAL, SPARCL1, MUC5B, ARF5, SUPV3L1, KLF10,
NR2F1, TRIP6, PUS7, KRT17, CEACAM7, COL6A1, SLURP1, KRT81, DKK1, AASDHPPT, SCRG1, IL7R, SLC22A5, BET1, COPS6, GATD3, FXYD2, RARRES1, ADCY3, MMP7, SFRP4, KRT13, CILP, GSTM3, PDGFRL,
MDH2, SORBS1, NUTF2, COL6A2, TAX1BP3, CYP1B1, HSD11B2, CYC1, NDUFS8, PRKCA, ATF3, PMP2, NMD3, OLFML3, DLAT, ETFB, SMARCD3, PRKAG2, CYTIP, LGALS2, SSBP1, MDFIC, RINT1, ARL14
